Set: Fluvoxamine (maleate)_HepG2/C3A
Species: Homo sapiens
Database: Harmonizome dataset Tahoe Therapeutics Tahoe 100M Perturbation Atlas
Description: Fluvoxamine (maleate) perturbation in HepG2/C3A cell line (Tahoe Therapeutics)
Set type: drug perturbation
Association: gene-drug perturbation associations by differential expression of gene following drug perturbation
Measurement: gene expression by RNA-seq

Increased expression (100):
- DSPP (dentin sialophosphoprotein)
- ERRFI1 (ERBB receptor feedback inhibitor 1)
- SERPINA1 (serpin family A member 1)
- C3 (complement C3)
- HIVEP2 (HIVEP zinc finger 2)
- SAMD4A (sterile alpha motif domain containing 4A)
- HSP90AB1 (heat shock protein 90 alpha family class B member 1)
- SVIL (supervillin)
- DCBLD2 (discoidin, CUB and LCCL domain containing 2)
- VEGFA (vascular endothelial growth factor A)
- PCBP2 (poly(rC) binding protein 2)
- IGFBP1 (insulin like growth factor binding protein 1)
- MYH9 (myosin heavy chain 9)
- AKAP12 (A-kinase anchoring protein 12)
- SPTBN1 (spectrin beta, non-erythrocytic 1)
- CCL20 (C-C motif chemokine ligand 20)
- TNS1 (tensin 1)
- ITGB1 (integrin subunit beta 1)
- EEF2 (eukaryotic translation elongation factor 2)
- DIAPH1 (diaphanous related formin 1)
- FAT1 (FAT atypical cadherin 1)
- EEF1A1 (eukaryotic translation elongation factor 1 alpha 1)
- ITGAV (integrin subunit alpha V)
- LCOR (ligand dependent nuclear receptor corepressor)
- APLP2 (amyloid beta precursor like protein 2)
- CRIM1 (cysteine rich transmembrane BMP regulator 1)
- ACTR3 (actin related protein 3)
- PLCB1 (phospholipase C beta 1)
- HSP90AA1 (heat shock protein 90 alpha family class A member 1)
- EIF4B (eukaryotic translation initiation factor 4B)
- CSGALNACT2 (chondroitin sulfate N-acetylgalactosaminyltransferase 2)
- RPL3 (ribosomal protein L3)
- FTH1 (ferritin heavy chain 1)
- LIMS1 (LIM zinc finger domain containing 1)
- BCL2L1 (BCL2 like 1)
- BNIP3 (BCL2 interacting protein 3)
- ROBO1 (roundabout guidance receptor 1)
- MACF1 (microtubule actin crosslinking factor 1)
- IGF2BP2 (insulin like growth factor 2 mRNA binding protein 2)
- ANXA5 (annexin A5)
- NPM1 (nucleophosmin 1)
- CTNND1 (catenin delta 1)
- VCL (vinculin)
- ABTB2 (ankyrin repeat and BTB domain containing 2)
- FAM13A (family with sequence similarity 13 member A)
- RUNX1 (RUNX family transcription factor 1)
- PSME4 (proteasome activator subunit 4)
- ARHGAP9 (Rho GTPase activating protein 9)
- CTNNA1 (catenin alpha 1)
- PICALM (phosphatidylinositol binding clathrin assembly protein)
- FKTN (fukutin)
- CTSB (cathepsin B)
- GLS2 (glutaminase 2)
- AGAP1 (ArfGAP with GTPase domain, ankyrin repeat and PH domain 1)
- DNAJB1 (DnaJ heat shock protein family (Hsp40) member B1)
- FAM107B (family with sequence similarity 107 member B)
- TPM1 (tropomyosin 1)
- EXT1 (exostosin glycosyltransferase 1)
- FHL2 (four and a half LIM domains 2)
- BRD2 (bromodomain containing 2)
- SHB (SH2 domain containing adaptor protein B)
- FERMT2 (FERM domain containing kindlin 2)
- MYO1E (myosin IE)
- EIF5 (eukaryotic translation initiation factor 5)
- NEDD4L (NEDD4 like E3 ubiquitin protein ligase)
- HSPD1 (heat shock protein family D (Hsp60) member 1)
- TOP1 (DNA topoisomerase I)
- DTNA (dystrobrevin alpha)
- USP47 (ubiquitin specific peptidase 47)
- HSPH1 (heat shock protein family H (Hsp110) member 1)
- PACSIN2 (protein kinase C and casein kinase substrate in neurons 2)
- ADAM9 (ADAM metallopeptidase domain 9)
- IGFBP3 (insulin like growth factor binding protein 3)
- LMCD1 (LIM and cysteine rich domains 1)
- ZBTB38 (zinc finger and BTB domain containing 38)
- KYNU (kynureninase)
- CORO1C (coronin 1C)
- AFDN (afadin, adherens junction formation factor)
- GPAM (glycerol-3-phosphate acyltransferase, mitochondrial)
- PAWR (pro-apoptotic WT1 regulator)
- RNMT (RNA guanine-7 methyltransferase)
- SMURF2 (SMAD specific E3 ubiquitin protein ligase 2)
- ARIH1 (ariadne RBR E3 ubiquitin protein ligase 1)
- SFPQ (splicing factor proline and glutamine rich)
- KDM6A (lysine demethylase 6A)
- RPS18 (ribosomal protein S18)
- PPP1R15A (protein phosphatase 1 regulatory subunit 15A)
- CHIC2 (cysteine rich hydrophobic domain 2)
- DUSP16 (dual specificity phosphatase 16)
- DNAH17 (dynein axonemal heavy chain 17)
- XRCC5 (X-ray repair cross complementing 5)
- BIRC3 (baculoviral IAP repeat containing 3)
- MYO1B (myosin IB)
- LAMC1 (laminin subunit gamma 1)
- HNRNPU (heterogeneous nuclear ribonucleoprotein U)
- TPM3 (tropomyosin 3)
- RAD51B (RAD51 paralog B)
- ACSL5 (acyl-CoA synthetase long chain family member 5)
- SRSF4 (serine and arginine rich splicing factor 4)
- RBFOX2 (RNA binding fox-1 homolog 2)

Decreased expression (100):
IGF2, TPT1, GAPDH, APOA2, GPC3, MT2A, RPS24, SCD, ACSL4, CP, FTL, RPLP1, TM4SF1, TFPI, RPL34, ZMYND8, RPLP0, GNAS, LOC112694756, FNDC3B, PTTG1IP, EML4, RPL35A, AHSG, HSP90B1,
HMGA1, TMSB10, FN1, FBF1, RPL11, RPS8, TRIM26, RPS21, HSPA5, ATP1B1, TMEM123, IER3, SDC4, IRF2BP2, SLC38A2, NPR2, RPS27A, RPL37A, RPL38, A2M, RPL28, ZBTB20, RPS19, VPS54, RPL9,
ENO1, ACTG1, APOA1, RPL32, RPS6, WDR45B, RPS5, APOE, RPL31, SLC7A2, ITGA1, RPS29, KPNB1, APOB, PTPRM, AMBP, RPS13, MBNL3, NPAS2, MARCKS, TIMP1, DLC1, STK17A, ANGPTL8, ARL6IP1,
RPS16, RPL27A, EGR1, MAP3K2, KDM3A, PNRC1, NDRG1, GCC2, RPS23, ARFGEF3, RPL12, PTPRF, RPL23, OSMR, RPLP2, RPL37, RPS12, EHBP1, DHRS3, PDGFB, PTMA, SLC38A1, RAB1A, EEF1B2, MALT1
